Docetaxel (Trihydrate)_H4
Homo sapiens, Harmonizome dataset Tahoe Therapeutics Tahoe 100M Perturbation Atlas

Docetaxel (Trihydrate) perturbation in H4 cell line (Tahoe Therapeutics)

Set type: drug perturbation
Association: gene-drug perturbation associations by differential expression of gene following drug perturbation
Measurement: gene expression by RNA-seq

Increased expression (100):
- PTMA (prothymosin alpha)
- FTL (ferritin light chain)
- HSP90AB1 (heat shock protein 90 alpha family class B member 1)
- RPLP2 (ribosomal protein lateral stalk subunit P2)
- RPS6 (ribosomal protein S6)
- CALR (calreticulin)
- FAM13A (family with sequence similarity 13 member A)
- HSP90B1 (heat shock protein 90 beta family member 1)
- HILPDA (hypoxia inducible lipid droplet associated)
- HSP90AA1 (heat shock protein 90 alpha family class A member 1)
- RPL37A (ribosomal protein L37a)
- NPM1 (nucleophosmin 1)
- ADM (adrenomedullin)
- RPS3 (ribosomal protein S3)
- RPS8 (ribosomal protein S8)
- RPS27A (ribosomal protein S27a)
- TMSB10 (thymosin beta 10)
- RPS19 (ribosomal protein S19)
- RPS12 (ribosomal protein S12)
- P4HA1 (prolyl 4-hydroxylase subunit alpha 1)
- VIM (vimentin)
- CXCL8 (C-X-C motif chemokine ligand 8)
- RPL23 (ribosomal protein L23)
- GDF15 (growth differentiation factor 15)
- RPS17 (ribosomal protein S17)
- EEF2 (eukaryotic translation elongation factor 2)
- RPL19 (ribosomal protein L19)
- RPL12 (ribosomal protein L12)
- RPL28 (ribosomal protein L28)
- RPL34 (ribosomal protein L34)
- RPL31 (ribosomal protein L31)
- DNAJC5 (DnaJ heat shock protein family (Hsp40) member C5)
- DDIT4 (DNA damage inducible transcript 4)
- MKI67 (marker of proliferation Ki-67)
- SLC2A3 (solute carrier family 2 member 3)
- MXI1 (MAX interactor 1, dimerization protein)
- KDM3A (lysine demethylase 3A)
- RPL7A (ribosomal protein L7a)
- GOLGA4 (golgin A4)
- HDGF (heparin binding growth factor)
- RPS25 (ribosomal protein S25)
- RPL38 (ribosomal protein L38)
- RPL32 (ribosomal protein L32)
- EIF1 (eukaryotic translation initiation factor 1)
- TPT1 (tumor protein, translationally-controlled 1)
- TPM3 (tropomyosin 3)
- CALM2 (calmodulin 2)
- RPL5 (ribosomal protein L5)
- RPL35 (ribosomal protein L35)
- HSPA9 (heat shock protein family A (Hsp70) member 9)
- RPL17-C18orf32 (RPL17-C18orf32 readthrough)
- ANP32B (acidic nuclear phosphoprotein 32 family member B)
- EYA1 (EYA transcriptional coactivator and phosphatase 1)
- PPP1R15A (protein phosphatase 1 regulatory subunit 15A)
- HNRNPA1 (heterogeneous nuclear ribonucleoprotein A1)
- HERC3 (HECT and RLD domain containing E3 ubiquitin protein ligase 3)
- KMT2E (lysine methyltransferase 2E (inactive))
- HNRNPH1 (heterogeneous nuclear ribonucleoprotein H1)
- PDIA4 (protein disulfide isomerase family A member 4)
- PDIA6 (protein disulfide isomerase family A member 6)
- RPL26 (ribosomal protein L26)
- UPP1 (uridine phosphorylase 1)
- RPL36 (ribosomal protein L36)
- YBX1 (Y-box binding protein 1)
- NUCKS1 (nuclear casein kinase and cyclin dependent kinase substrate 1)
- KIF5B (kinesin family member 5B)
- MDM2 (MDM2 proto-oncogene)
- MIMS1 (mitochondrial inner membrane structural 1)
- RPL37 (ribosomal protein L37)
- SF3B2 (splicing factor 3b subunit 2)
- EIF3A (eukaryotic translation initiation factor 3 subunit A)
- RPS13 (ribosomal protein S13)
- RPL11 (ribosomal protein L11)
- LUC7L3 (LUC7 like 3 pre-mRNA splicing factor)
- RPS23 (ribosomal protein S23)
- RPL13A (ribosomal protein L13a)
- HSPA5 (heat shock protein family A (Hsp70) member 5)
- LMNA (lamin A/C)
- RPL21 (ribosomal protein L21)
- NUP58 (nucleoporin 58)
- RPL18 (ribosomal protein L18)
- HOOK2 (hook microtubule tethering protein 2)
- RPLP1 (ribosomal protein lateral stalk subunit P1)
- RPS2 (ribosomal protein S2)
- RPS27 (ribosomal protein S27)
- RPS11 (ribosomal protein S11)
- RPS24 (ribosomal protein S24)
- SET (SET nuclear proto-oncogene)
- ANLN (anillin, actin binding protein)
- TPI1 (triosephosphate isomerase 1)
- LCORL (ligand dependent nuclear receptor corepressor like)
- CHCHD2 (coiled-coil-helix-coiled-coil-helix domain containing 2)
- TUBA1B (tubulin alpha 1b)
- CADM1 (cell adhesion molecule 1)
- RAB6A (RAB6A, member RAS oncogene family)
- TPX2 (TPX2 microtubule nucleation factor)
- PSMA7 (proteasome 20S subunit alpha 7)
- CYCS (cytochrome c, somatic)
- RPL9 (ribosomal protein L9)
- NAP1L1 (nucleosome assembly protein 1 like 1)

Decreased expression (100):
FNDC3B, COL6A3, NALF1, CD44, EXT1, KYNU, ASPH, GAPDH, VCL, OSMR, GLIS3, SLC7A11, CALD1, TRIO, WWTR1, TNS3, SEMA3A, DGKD, ATXN1, SMURF2, MAP4K4, PDLIM5, ZBTB20, ACTN4, LPP,
ACTN1, AKAP12, EGFR, LDHA, EGR1, TGFBI, SMAD3, PTK2, NAV1, IGF2BP3, PDE4D, MYO10, IMMP2L, LOX, RTN4, SIPA1L1, SBF2, COL5A1, PHF14, LOXL2, ANKRD28, GNB1, ITGA3, VMP1, RABGEF1,
NAMPT, DST, AHNAK, MICAL2, TFPI, PHLDA1, NABP1, FAM20C, MCTP2, DOCK5, SLC38A2, FBXL17, TEAD1, GFPT2, MB21D2, TTC3, ANO6, BRIP1, NCOA7, NLGN1, RNF216, AGAP1, HDAC9, BBS9, ZSWIM6,
SPRED2, AKT3, IL6ST, NR3C1, NAV3, ANXA2, NPC1, FER, PALM2AKAP2, PALLD, MBD5, STK17A, MAP1B, TNNC1, TPTE, HIPK2, LYPD6B, ANKRD17, IQCJ-SCHIP1, IGFBP5, GPATCH2L, LOC112694756, AOPEP, FAF1, KPNA4
